# CPC006 CL34 6H-bi 2536-10.0

Organism: Homo sapiens
Source: Enrichr library LINCS L1000 Chem Pert
Set type: genes differentially expressed after treatment with a drug or compound
Resource: https://clue.io/

Up-regulated or higher (84):
BCAT2, ST3GAL6, ATP6V1F, CD81, MIA2, ACOT9, DBP, CALU, C6orf62, ATP2A3, ANKRD26, ASAP3, AMBN, TGFB2, IGSF9B, HSPA13, ACKR4, APPBP2, NPAS1, PYY, NR0B2, TNFRSF25, ERBB3, ITGB3, L1CAM,
DYRK2, DR1, ACSBG1, ATAD2, PMP22, PSEN2, SND1-IT1, EPCAM, GUCY1B2, CYP2A7, TWF2, PTMA, AICDA, TMEM230, ENTPD4, CCHCR1, ZNF91, CPS1, XK, FZD10, GUCY1B1, IL17RC, EPS8, CEP68, NR0B1,
BUB1, IGFBP6, SPICE1, OTUB1, ATN1, ADCK2, HLA-DRA, PMPCA, ITM2B, AKAP13, HSPH1, ITGA10, DYRK1B, GRM8, RARB, CCKBR, ITGB5, SLC35A1, HESX1, NR2F6, PNLIPRP2, NPBWR2, HUS1, MELK, GNL3L,
EI24, CDC14B, MRPL24, ARG2, CLU, CCR1, ENSA, APMAP, ERG

Down-regulated or lower (86):
- RAB31 (RAB31, member RAS oncogene family)
- TALDO1 (transaldolase 1)
- SPDL1 (spindle apparatus coiled-coil protein 1)
- RBCK1 (RANBP2-type and C3HC4-type zinc finger containing 1)
- GNL3L (G protein nucleolar 3 like)
- RFX5 (regulatory factor X5)
- KEAP1 (kelch like ECH associated protein 1)
- RBKS (ribokinase)
- UBE2J1 (ubiquitin conjugating enzyme E2 J1)
- ABHD2 (abhydrolase domain containing 2, acylglycerol lipase)
- KLHL21 (kelch like family member 21)
- ACOT7 (acyl-CoA thioesterase 7)
- ACKR2 (atypical chemokine receptor 2)
- ATP6V1D (ATPase H+ transporting V1 subunit D)
- PPP2R5B (protein phosphatase 2 regulatory subunit B'beta)
- CYLD (CYLD lysine 63 deubiquitinase)
- NUBP2 (NUBP iron-sulfur cluster assembly factor 2, cytosolic)
- JAG2 (jagged canonical Notch ligand 2)
- NIPSNAP1 (nipsnap homolog 1)
- AP3S2 (adaptor related protein complex 3 subunit sigma 2)
- COL11A1 (collagen type XI alpha 1 chain)
- HLA-B (major histocompatibility complex, class I, B)
- FAM13B (family with sequence similarity 13 member B)
- ZXDB (zinc finger X-linked duplicated B)
- TIMM17B (translocase of inner mitochondrial membrane 17B)
- BAD (BCL2 associated agonist of cell death)
- P2RY14 (purinergic receptor P2Y14)
- HNRNPL (heterogeneous nuclear ribonucleoprotein L)
- TIMM9 (translocase of inner mitochondrial membrane 9)
- GYPB (glycophorin B (MNS blood group))
- COL4A6 (collagen type IV alpha 6 chain)
- CHRNA2 (cholinergic receptor nicotinic alpha 2 subunit)
- GART (phosphoribosylglycinamide formyltransferase, phosphoribosylglycinamide synthetase, phosphoribosylaminoimidazole synthetase)
- GDI2 (GDP dissociation inhibitor 2)
- ABCA5 (ATP binding cassette subfamily A member 5)
- SINHCAF (SIN3-HDAC complex associated factor)
- TNFRSF21 (TNF receptor superfamily member 21)
- ARL4C (ARF like GTPase 4C)
- ABCA6 (ATP binding cassette subfamily A member 6)
- PGGHG (protein-glucosylgalactosylhydroxylysine glucosidase)
- IDH3A (isocitrate dehydrogenase (NAD(+)) 3 catalytic subunit alpha)
- GALE (UDP-galactose-4-epimerase)
- FGF4 (fibroblast growth factor 4)
- ZXDC (ZXD family zinc finger C)
- CCP110 (centriolar coiled-coil protein 110)
- BMP7 (bone morphogenetic protein 7)
- JADE2 (jade family PHD finger 2)
- GABRR2 (gamma-aminobutyric acid type A receptor subunit rho2)
- CXCR4 (C-X-C motif chemokine receptor 4)
- TANC2 (tetratricopeptide repeat, ankyrin repeat and coiled-coil containing 2)
- ETV4 (ETS variant transcription factor 4)
- GAD1 (glutamate decarboxylase 1)
- EVL (Enah/Vasp-like)
- ANXA7 (annexin A7)
- C2CD2 (C2 calcium dependent domain containing 2)
- NOP14-AS1 (NOP14 antisense RNA 1)
- PTPRK (protein tyrosine phosphatase receptor type K)
- GATA1 (GATA binding protein 1)
- CTSL (cathepsin L)
- CDH3 (cadherin 3)
- DDX17 (DEAD-box helicase 17)
- USP22 (ubiquitin specific peptidase 22)
- NALF2 (NALCN channel auxiliary factor 2)
- DLGAP4 (DLG associated protein 4)
- CORO1A (coronin 1A)
- DPP6 (dipeptidyl peptidase like 6)
- MAP2K5 (mitogen-activated protein kinase kinase 5)
- CHL1 (cell adhesion molecule L1 like)
- RELB (RELB proto-oncogene, NF-kB subunit)
- HOXA10 (homeobox A10)
- BAHCC1 (BAH domain and coiled-coil containing 1)
- DPY19L2P2 (DPY19L2 pseudogene 2)
- RPL18 (ribosomal protein L18)
- CNMD (chondromodulin)
- KDELR2 (KDEL endoplasmic reticulum protein retention receptor 2)
- ADAM22 (ADAM metallopeptidase domain 22)
- DSG2 (desmoglein 2)
- CDC25B (cell division cycle 25B)
- SMNDC1 (survival motor neuron domain containing 1)
- WASHC3 (WASH complex subunit 3)
- ACTL7A (actin like 7A)
- DMAC2L (distal membrane arm assembly component 2 like)
- P2RY2 (purinergic receptor P2Y2)
- HGF (hepatocyte growth factor)
- SLC35F2 (solute carrier family 35 member F2)
- LSR (lipolysis stimulated lipoprotein receptor)
